Transcriptome-Wide Circular Dynamic Adipogenesis GSE118762 1
Mus musculus, Enrichr library RNAseq Automatic GEO Signatures Mouse

Study: GSE118762
Set type: genes differentially expressed between conditions of a GEO RNA-seq study

Up-regulated or higher (250):
Serping1, Ftl1, Pcolce, Rplp0, Bmp1, Lyz2, Lipa, Lgmn, Tmsb4x, Ly6c1, Lilrb4a, Ly6a, C3ar1, Mki67, Ccl8, Fcgr3, Ednrb, Tnxb, Plac8, Ifi204, Il4ra, Trim30a, Mpeg1, Gda, Clec10a,
Ly6e, Cfp, Igfbp5, Folr2, Cyba, Lamp1, Serpinb6a, Efemp2, Rab3il1, Spp1, Ecm1, C1ra, Lgals3, Capg, Plin2, Ifi30, Ccr5, Alox5ap, S100a6, Myo5a, Svep1, Actg1, Abcg1, Dock2, Hspa8,
Arap1, Slc37a2, Ptafr, Syk, Tnc, Rps8, Ap1b1, Hexa, Irf7, Ms4a6d, Cd5l, Emilin2, Pkm, Loxl2, Slfn5, P4hb, Pdia6, Igfbp7, Cd44, Pdgfra, Pirb, Rpsa, Fth1, Adgre1, Cyth4,
Stard8, Rnase4, Grn, Sirpa, Actb, Ccr2, Actr3, Plxnb2, Sdc3, Arpc1b, Vim, Tgfbr2, Adam8, Pi16, Cotl1, Ptprj, Pfn1, Ctsd, Soat1, Pld4, Prrx1, Mmp3, Rassf2, Plekho2, Serpinh1,
Col5a2, Nckap1l, Laptm5, Eef1a1, Ctsc, Tubb6, Lars2, Arhgdib, Fcer1g, Vat1, Adcy7, Myof, H2-D1, Mmp2, Ctsa, Ms4a6b, Iqgap1, Serpinf1, Tcirg1, Olfml3, Sparc, Ctsh, Hspa5, Il11ra1, Psap,
Ace, Mmp14, Ccl6, Cltc, Csf1r, Ctss, Rcn3, Tnfrsf1b, Sned1, Col6a1, Il1rl2, Ctsl, Axl, Sdcbp, H2-K1, Actr2, AI607873, Fbn1, Hmox1, Col1a1, Ms4a6c, Egfr, Hsp90b1, Lgals3bp, Cfb,
C5ar1, Samhd1, Ifi205, Dab2, Snx2, Col14a1, Cyp2f2, Stab1, Ncf1, Ehd4, Col1a2, Itgb2, Vcan, Selenop, Timp2, Adam12, Ccl9, Lcp1, Wwp1, Wfdc17, Cd93, Ctsb, Rps4x, Cd34, Ptprc,
Col5a1, Arhgap19, Ctsk, Ap2a2, Ddr2, Gas7, Fn1, Itm2b, Cndp2, Thbs2, Hp, Cpxm1, Tgfbi, Rassf4, F13a1, Cd68, C1qa, Snx5, Calr, Fstl1, C3, Mup10, Cbr2, Prg4, Slc11a1,
Clic1, Efhd2, Pld3, Unc93b1, Pf4, Col6a2, Postn, C4b, Myo1f, Tuba1c, Ifitm3, Sfrp2, Dpt, Slc6a6, Mrc1, GM15662, Rab8b, Ctsz, Tyrobp, Tubb5, Ifi211, Ap2m1, BC005537, Lrp1, Apod,
Slfn2, C1qc, Siglec1, Rack1, Acsl1, Nceh1, Igsf10, Serpina3n, Cd53, Col6a3, Cfl1, Fcgr2b, C1qb, Lum, Rnf213, Itgam, S100a4, Gpnmb, Zfhx4, Rps24, Dcn, B2m, Il1r1, Pltp, Nrros

Down-regulated or lower (250):
Pink1, Sucnr1, Slc6a13, Cat, Plin1, Cavin1, Rbp4, Lrp2, Afdn, Ccnd2, Adgrf5, Snta1, Hba-a1, Fads3, Cd36, Kdr, Syt12, Tenm4, Ginm1, Fabp4, Myo10, Tkt, Fry, Morc4, Pck1,
Man2a2, Pde3b, Cyp2e1, Tmem182, Por, Pxdn, Amotl1, Zfand3, Tmem245, Cachd1, Sema5a, Cyb5b, Mical3, Tcaf1, Sorbs1, Sort1, Trarg1, Gsta3, Cdo1, Iqsec1, Apcdd1, Retnla, Smoc1, Tln2, Retn,
Ces1d, Muc16, Cidec, Syne2, Atp1a2, Cd151, Pfkfb3, Aldh2, Plxna2, Pygb, Tns1, Aoc3, Acadsb, Dmrt2, mt-Co1, Cd1d1, Lpgat1, Abcd2, Lep, Epb41l2, Cavin2, Thbd, Bnip3, Ppp2r5a, Ltbp4,
Myh11, Nedd4, Mgll, Cav2, Rhob, Ahcyl2, Plin4, Rxra, Pnpla2, Srebf1, Upk3b, Ehd2, Scn7a, Jup, Ptprm, Cfd, Kif1c, Timp4, Fasn, Mgst1, Gnai1, Inmt, Nnat, Gpat3, Gpt2,
Atp9a, Dgat2, Akap12, Ptp4a1, Eif4g1, Ghr, Ankef1, Col6a5, Hk2, Acvr1c, Pik3r1, Fgfrl1, Prelp, Lrrc58, Gpam, Apoe, Apol6, Dlc1, Aqp1, Fam13a, Serpina1a, Dbi, Sh3pxd2a, Mycbp2, Grina,
Hbb-bs, Cluh, Hspa9, Lpin1, Adipoq, Hspg2, Pkhd1l1, Klhdc7a, Mmd, Csde1, Dock9, Fmo2, Adrb3, Trp53inp2, Mylk, Hmcn2, Mest, Tns2, Gstz1, Ptprb, Gpx4, Klhl2, Tshr, Spock2, Fzd4,
Prdx6, Thrsp, Lrrn4, Aacs, Mknk2, Sptan1, Pnpla3, Acadm, Fgf1, Tuba1a, Gstm1, Pank3, Enpep, Rgcc, Adipor2, Acox1, RP24-560O24.2, Slc1a5, Cebpa, Ca5b, Acly, Myo1c, Hipk2, Phgdh, Utrn,
Atp2b4, Timp3, Mprip, Extl3, Atp5f1b, Palmd, Phldb1, Trf, Pcx, Aldh6a1, Agpat2, Arhgap29, Itih5, Rgs5, Gm29216, Aplp2, Zbtb16, Hacd2, Ighm, Cav1, Aldh1a1, Comt, Bche, Sncg, Ccdc80,
Npr3, Hipk3, Tmt1a, Agt, Ptpn11, Adamts5, C130074G19Rik, Mtrnr2l7, Cdc42ep1, Glb1l2, Plaat3, Ccdc9b, B3galt2, Acaca, Ano1, Chpt1, App, Oxtr, Synpo2, Itga6, Dab2ip, Eepd1, Mcam, Ahnak, Cyb5a,
Gsn, Pdzd2, Axin2, Rock2, Nfe2l1, Ppp2r1b, Hba-a2, mt-Cytb, Scp2, Ca3, Btnl9, Tef, Lpl, Ltbp3, Amotl2, H6pd, Dst, Ablim3, Sptbn1, Kif1b, Tppp, Sik2, Lipe, Scd2, Epas1
